Set: LJP008 A549 24H-BIX-01294-10
Species: Homo sapiens
Database: Enrichr library LINCS L1000 Chem Pert
Set type: genes differentially expressed after treatment with a drug or compound
Resource: https://clue.io/

Up-regulated or higher (75):
- ACAT2 (acetyl-CoA acetyltransferase 2)
- ACKR3 (atypical chemokine receptor 3)
- ACSL3 (acyl-CoA synthetase long chain family member 3)
- AGR2 (anterior gradient 2, protein disulphide isomerase family member)
- AK4 (adenylate kinase 4)
- ALDOC (aldolase, fructose-bisphosphate C)
- ATF3 (activating transcription factor 3)
- BHLHE40 (basic helix-loop-helix family member e40)
- BNIP3 (BCL2 interacting protein 3)
- BNIP3L (BCL2 interacting protein 3 like)
- C14orf132 (chromosome 14 open reading frame 132)
- CD46 (CD46 molecule)
- CYB5R1 (cytochrome b5 reductase 1)
- CYP51A1 (cytochrome P450 family 51 subfamily A member 1)
- DHCR24 (24-dehydrocholesterol reductase)
- DHCR7 (7-dehydrocholesterol reductase)
- DUSP4 (dual specificity phosphatase 4)
- EBP (EBP cholestenol delta-isomerase)
- ELOVL6 (ELOVL fatty acid elongase 6)
- ERG28 (ergosterol biosynthesis 28 homolog)
- FADS1 (fatty acid desaturase 1)
- FADS2 (fatty acid desaturase 2)
- FAM13A (family with sequence similarity 13 member A)
- FASN (fatty acid synthase)
- FDFT1 (farnesyl-diphosphate farnesyltransferase 1)
- FDPS (farnesyl diphosphate synthase)
- FTH1 (ferritin heavy chain 1)
- GM2A (ganglioside GM2 activator)
- GSDME (gasdermin E)
- HK2 (hexokinase 2)
- HMGCR (3-hydroxy-3-methylglutaryl-CoA reductase)
- HMGCS1 (3-hydroxy-3-methylglutaryl-CoA synthase 1)
- HSD17B7 (hydroxysteroid 17-beta dehydrogenase 7)
- IDH1 (isocitrate dehydrogenase (NADP(+)) 1)
- IDI1 (isopentenyl-diphosphate delta isomerase 1)
- INSIG1 (insulin induced gene 1)
- IVNS1ABP (influenza virus NS1A binding protein)
- KLF5 (KLF transcription factor 5)
- L1CAM (L1 cell adhesion molecule)
- LDLR (low density lipoprotein receptor)
- LIPA (lipase A, lysosomal acid type)
- LPIN1 (lipin 1)
- LSS (lanosterol synthase)
- MSMO1 (methylsterol monooxygenase 1)
- MUC5B (mucin 5B, oligomeric mucus/gel-forming)
- NEU1 (neuraminidase 1)
- NPC1 (NPC intracellular cholesterol transporter 1)
- NPC2 (NPC intracellular cholesterol transporter 2)
- NSDHL (NAD(P) dependent 3-beta-hydroxysteroid dehydrogenase NSDHL)
- NUPR1 (nuclear protein 1, transcriptional regulator)
- ORAI3 (ORAI calcium release-activated calcium modulator 3)
- P4HA2 (prolyl 4-hydroxylase subunit alpha 2)
- PGK1 (phosphoglycerate kinase 1)
- PRUNE2 (prune homolog 2 with BCH domain)
- PTGS2 (prostaglandin-endoperoxide synthase 2)
- QPRT (quinolinate phosphoribosyltransferase)
- RDH11 (retinol dehydrogenase 11)
- RRAGD (Ras related GTP binding D)
- SC5D (sterol-C5-desaturase)
- SCD (stearoyl-CoA desaturase)
- SEMA3C (semaphorin 3C)
- SERPINA1 (serpin family A member 1)
- SLC2A3 (solute carrier family 2 member 3)
- SLC2A6 (solute carrier family 2 member 6)
- SLC6A8 (solute carrier family 6 member 8)
- SOX4 (SRY-box transcription factor 4)
- SPP1 (secreted phosphoprotein 1)
- SQLE (squalene epoxidase)
- SYNGR3 (synaptogyrin 3)
- TACC1 (transforming acidic coiled-coil containing protein 1)
- TFPI (tissue factor pathway inhibitor)
- TIMP3 (TIMP metallopeptidase inhibitor 3)
- TMEM97 (transmembrane protein 97)
- TRIM29 (tripartite motif containing 29)
- WIPI1 (WD repeat domain, phosphoinositide interacting 1)

Down-regulated or lower (8):
- KIAA0485
- LSM5 (LSM5 homolog, U6 small nuclear RNA and mRNA degradation associated)
- LTF (lactotransferrin)
- ZIC1 (Zic family zinc finger 1)
- COL3A1 (collagen type III alpha 1 chain)
- MAOB (monoamine oxidase B)
- IGFBP7 (insulin like growth factor binding protein 7)
- DIRAS3 (DIRAS family GTPase 3)
